CPD002 PC3 24H-digitoxigenin-10.0
Homo sapiens, Enrichr library LINCS L1000 Chem Pert

Set type: genes differentially expressed after treatment with a drug or compound
Resource: https://clue.io/

Up-regulated or higher (142):
PSMA7 NOTCH1 UCP3 NOX4 APOE MPRIP ITPR1 PROM1 PWP1 HIPK3 ZNF91 NOX1 LAMA1 PLEKHM1 RANBP9 PPFIBP2 JPT2 PSMA2 CHML ITCH ZNF79 TSKU POU5F1P4 ZNF148 TAF6
EIF4B KCNQ2 ARID5B ITPR2 CCDC59 RPL28 ITGB4 AMDHD2 CALD1 ZNHIT3 TCP10L3 ATP5F1D LAMP2 NOS3 ARHGAP19 CDC14A PKP3 PRAMEF12 NABP1 H2BC4 MLN NPAS2 AAK1 KRT31 ZSCAN32
SMYD3 KCND3 ID4 POLR1C AVEN ZBTB3 CPLX2 CFH TMEM156 APOO CCND2 SNAPC5 TAF1A PCNX1 NR4A2 CLTB RAD50 MAPKBP1 PRAMEF11 ADCYAP1 BHMT2 RPAIN PNP GRIN2A HNF4G
CXCR5 LOC100508797 IL6ST CCNC KERA HUNK ITGB3 KAT8 PHKB MMP11 COCH LRFN4 PTMA NPTX1 SNAP25 NPTN TBXA2R RNF39 ZNF787 DHTKD1 DUS4L SULT1E1 RGL2 PTGES DPM2
RUNX3 IL16 CACNG5 PLPBP ABCD3 UBQLN2 ARHGAP33 PRCP IPO7 TBC1D1 SYK CETN1 TPI1 EMC7 CAPN10 ARHGAP22 ATXN10 RNF19B ITGB2 ZWINT ZNF783 ITGA2B DNTTIP2 LOXL2 ZWILCH
GGA2 SUB1 GNG5 EDA GPR107 IDH3B C11orf71 TCF12 CEP72 TRAPPC2 OLFML1 PTPN22 CEP104 CHD8 ZNHIT6 ECPAS ZNHIT2

Down-regulated or lower (135):
PIK3R4, CD84, ABCA5, KLF9, FAM135A, ATXN7L1, CEP97, CTSE, ADH5, CASP3, IFNA2, COIL, RFX5, GFER, CLN3, AURKA, GEMIN4, CYP2A7, CD8A, EPHA7, KCNH1, CREBBP, APBB2, ANKRD12, CCNT2,
NPRL2, CD81, BID, BNC2, CCHCR1, PLS1, CSPG4, DLEU1, BLOC1S1, GAPDH, ATRX, HESX1, IGFBP1, HBQ1, ELAVL4, DDR1, BFAR, CCN2, ADAR, IL6, DCAF6, LPGAT1, CENPC, ASPN, DALRD3,
ADAM23, B3GALT1, FCER2, PCM1, ZNF451, GINS3, GNAT1, DIPK2B, CASKIN2, LYRM1, COPB2, SKIC2, CSNK2A1, ADCK2, CASP10, RUVBL1, ATP5PO, ABCA6, CEP135, DST, EVA1B, LIPA, ARID4B, CACNB1, DLX5,
DNMBP, CEBPB, ACSBG1, BRCA1, PAPPA2, BABAM2, ARPC2, TAT, BHLHE40, JMJD7, TMCO1, DOCK6, ARFRP1, ARHGAP15, DEPDC1, TLR4, CANT1, AUP1, MAPKAPK2, HDAC6, HLA-DRA, CD86, BGN, MTERF3, AICDA,
ICAM1, KIF14, DYNLL1, MVB12B, CHTOP, SNHG20, DTNB, ABCG1, HAND2, SLC75A1, CORO7, PHGDH, CACNB2, ACAT1, AFM, AIPL1, HGFAC, CCDC144A, NPEPL1, AKR1C1, ARID4A, GATA3, DDIT4, EIF2B3, AP1M2,
EMX2, EML3, TMEM109, CLEC4M, FOXN1, BNIP3L, ALX4, AKT3, PRR5, POLR2K
